Gene set: CPC006 A549 24H-np-001236-40.0
Species: Homo sapiens
Database: Enrichr library LINCS L1000 Chem Pert
Set type: genes differentially expressed after treatment with a drug or compound
Resource: https://clue.io/

Up-regulated or higher (100):
ACTL7A, TWF2, CASP10, LOXL1, FRMPD1, AMDHD2, NOTCH1, ACSL1, COX7A2, ABCB6, CFLAR, SDHAF3, AK2, GTF2H2B, CREM, TRIM13, GLP2R, GNG13, CGGBP1, BET1, FOXM1, DUSP22, ASB4, CDH3, WSB1,
HLF, CCHCR1, ARID5B, GPR161, GAR1, ARAP2, RAP1GAP, SKIC2, NPHP4, COX7B, SNX11, ASPN, MELK, ENSA, SOS2, HOMER2, CCDC106, CCDC92, CDC20, AOX1, NOTCH2, ARPC2, CD4, CHRNG, EHD3,
COL4A3, CEP68, EOLA1, APBB1, ADD3, APBB2, COMMD8, ID2, NPRL3, CLN3, DCAF8, PI3, EP300, ATN1, CASKIN2, FBXO11, HLTF, ESR1, HOXC10, ATXN10, GNAI2, CLN5, DSP, CHD3, PROS1,
AICDA, APOC1, COPS8, SGF29, CAPZB, TMCO1, CD81, ZNF669, COPZ2, HOXB8, ANKRD12, DNAI2, ASAP3, HNRNPH2, ELK4, CLU, IGHM, MIA2, ASMT, NOS3, CST6, GRIN1, HSPH1, ZNF768, STK10

Down-regulated or lower (45):
ADCK2, APOOL, ASL, ASS1, ATP6V0C, AVEN, BABAM2, BAD, CALU, CAPN10, CCNF, CEP104, CES3, CHD8, COA1, COX7C, CPA2, DAXX, DNAAF2, DPH2, EED, GFRA3, IKBKB, LHFPL6, MAP2K2,
MEIS3P1, MTMR7, NBR1, NCR3, NEU2, NOX4, PAFAH1B3, PIGB, PIN1P1, PIP4K2B, SEC23A, SH3BP5, SHTN1, SLC29A1, SLC37A4, SRCAP, SSBP2, STAT5B, ZMIZ1, ZNF862
